Organism: Homo sapiens
Source: Harmonizome dataset LINCS L1000 CMAP Signatures of Differentially Expressed Genes for Small Molecules
Set type: small molecule perturbation
Association: gene-small molecule associations by differential expression of gene following small molecule perturbation
Measurement: gene expression by L1000 assay

Increased expression (94):
GPNMB, GEM, TGFA, SOX9, GRB10, GCLM, SAT1, NFKBIA, FOSL1, FSCN1, S100P, ALDH1A3, SMAD3, PLPP3, DUSP5, ZYX, PHLDA1, NT5E, RND3, JAG1, MT1X, GLUL, S100A2, JUN, RAP1GAP,
MAP2K3, AKR1C2, FN1, ID4, PDLIM1, SDC4, TNFRSF12A, CHAC1, UPP1, PPP1R15A, ATP1B1, AKR1C1, KRT6A, AKR1B10, EPAS1, ABHD4, CDKN1A, F2RL1, VEGFA, SQSTM1, TRIM29, ZNF91, MT1F, DUSP4, TRIB1,
TES, ADM, EPHA2, GPX2, IER5, DUSP1, SERTAD2, AMOTL2, KLF5, MAFG, KLF4, BRD4, 1060P11.3, KLHL21, CRIM1, SNAI2, KLF6, IL1R2, SRGN, ANXA1, ACTN1, SFN, MIR22HG, TXNRD1, KRT6B,
MT1E, LYZ, GADD45A, THBD, GADD45B, SERPINB5, MT1G, ATF3, CEBPG, PALLD, HOPX, KLF9, HMOX1, HBEGF, MAFF, KRT5, CFD, MT1H, KLF7

Decreased expression (65):
- SCD (stearoyl-CoA desaturase)
- CP (ceruloplasmin)
- KIF11 (kinesin family member 11)
- DNAJC12 (DnaJ heat shock protein family (Hsp40) member C12)
- TUBB (tubulin beta class I)
- HEXIM1 (HEXIM P-TEFb complex subunit 1)
- GPC4 (glypican 4)
- PEG10 (paternally expressed 10)
- DCPH1 (damage control phosphatase 1)
- SELENOT (selenoprotein T)
- BUB1 (BUB1 mitotic checkpoint serine/threonine kinase)
- CTSH (cathepsin H)
- PLK1 (polo like kinase 1)
- ASRGL1 (asparaginase and isoaspartyl peptidase 1)
- RRM2 (ribonucleotide reductase regulatory subunit M2)
- HOXD1 (homeobox D1)
- FUT8 (fucosyltransferase 8)
- DLGAP5 (DLG associated protein 5)
- KIF14 (kinesin family member 14)
- KIF23 (kinesin family member 23)
- SSR1 (signal sequence receptor subunit 1)
- PBK (PDZ binding kinase)
- CDKN2C (cyclin dependent kinase inhibitor 2C)
- PSIP1 (PC4 and SRSF1 interacting protein 1)
- HSPA8 (heat shock protein family A (Hsp70) member 8)
- MKI67 (marker of proliferation Ki-67)
- CEP55 (centrosomal protein 55)
- TOP2A (DNA topoisomerase II alpha)
- ARL6IP5 (ARF like GTPase 6 interacting protein 5)
- BDH1 (3-hydroxybutyrate dehydrogenase 1)
- POLE2 (DNA polymerase epsilon 2, accessory subunit)
- PLEKHF2 (pleckstrin homology and FYVE domain containing 2)
- CCNA2 (cyclin A2)
- GINS2 (GINS complex subunit 2)
- TSPYL5 (TSPY like 5)
- BASP1 (brain abundant membrane attached signal protein 1)
- MAD2L1 (mitotic arrest deficient 2 like 1)
- NUP210 (nucleoporin 210)
- SLC26A2 (solute carrier family 26 member 2)
- HADH (hydroxyacyl-CoA dehydrogenase)
- BIRC5 (baculoviral IAP repeat containing 5)
- NHERF1 (NHERF family PDZ scaffold protein 1)
- NPY1R (neuropeptide Y receptor Y1)
- CENPA (centromere protein A)
- XPO1 (exportin 1)
- VCAN (versican)
- XBP1 (X-box binding protein 1)
- TSPAN13 (tetraspanin 13)
- ESR1 (estrogen receptor 1)
- OLFM1 (olfactomedin 1)
- SNRNP25 (small nuclear ribonucleoprotein U11/U12 subunit 25)
- MUC1 (mucin 1, cell surface associated)
- PTP4A2 (protein tyrosine phosphatase 4A2)
- NREP (neuronal regeneration related protein)
- KIF20A (kinesin family member 20A)
- ERBB3 (erb-b2 receptor tyrosine kinase 3)
- TNFSF10 (TNF superfamily member 10)
- TMX1 (thioredoxin related transmembrane protein 1)
- ELOVL5 (ELOVL fatty acid elongase 5)
- ASPM (assembly factor for spindle microtubules)
- CDC25A (cell division cycle 25A)
- CA12 (carbonic anhydrase 12)
- SYNE2 (spectrin repeat containing nuclear envelope protein 2)
- DTL (denticleless E3 ubiquitin protein ligase adapter)
- RFX5 (regulatory factor X5)

Set: BRD-A00420644_-666_MCF7_24.0_h_10.0_um
